Organism: Mus musculus
Source: Enrichr library HDSigDB Mouse 2021
Set type: gene signatures collected for Huntington's disease research
Resource: https://www.hdinhd.org/

Genes (25):
S100b, Syde2, Heatr5b, Clstn3, Rbp4, Tsc22d1, Cdo1, Rbpms2, Arhgap24, Galnt11, Igsf9b, Rhbdl3, Asb10, Gtf2e1, Corin, Dio2, Ppp1r3c, Armh4, Fbh1, Ndrg4, Gsta13, Entpd4, Nppb, Gpx8, Abhd1

Gene list: Up-regulated Genes In The Heart Of HD Q175 Mice PMID26900923
Study: PMID:26900923
